# BRD-K93788137_PF-431396_HT29_24_h_3.33_um

Organism: Homo sapiens
Source: Harmonizome dataset LINCS L1000 CMAP Signatures of Differentially Expressed Genes for Small Molecules
Set type: small molecule perturbation
Association: gene-small molecule associations by differential expression of gene following small molecule perturbation
Measurement: gene expression by L1000 assay

Increased expression (42):
CHPT1, TXNIP, H2BC5, DLK1, CLU, EDN1, TST, TOX3, FGF13, TSPYL5, FOXO4, CYP1B1, CD47, 1060P11.3, KRT7, PTPRN2, MGP, RAB13, PTPRK, P4HA2, RNASE1, GLUL, APOD, GDF15, CHI3L1,
IL17RB, TSC22D1, SOX4, MVP, CFB, PTGDS, PDZK1IP1, CEACAM6, LCN2, FGFR3, SOX9, BHLHE41, EFNA1, DEPP1, TNFSF10, PBX3, JUP

Decreased expression (19):
IGFBP2, EXOSC4, ODC1, FOSL1, CTNNAL1, SERPINB2, EDEM1, HSPA6, COL5A2, HCAR3, RGS5, COL4A2, TMEM158, STXBP6, GUCY1A1, ANO1, HOPX, THBS2, HBB
